Genes Up-Regulated In HD Markers In Human Motor Cortex (HG-U133A) E-AFMX-6
Mus musculus, Enrichr library HDSigDB Mouse 2021

Study: E-AFMX-6
Set type: gene signatures collected for Huntington's disease research
Resource: https://www.hdinhd.org/

Genes (33):
Acss3, Anapc16, Aqp4, Arhgef26, Bmpr1b, Cybrd1, Dtna, Gabrg1, Gjb6, Glis3, Gna13, Igdcc4, Il17rd, Irag1, Lifr, Lix1, Nhsl1, Papln, Pax6, Pdk4, Prdm16, Rfx4, Slc14a1, Slc7a2, Smad5,
Sox2, Ston2, Sytl4, Tgfb2, Ufm1, Yap1, Zic2, Znrf3
